# CRCGN013_HEPG2_24H:E19

Organism: Homo sapiens
Source: Harmonizome dataset Carcinogenome Chemical Perturbation Carcinogenicity Signatures
Set type: small molecule perturbation
Association: gene-small molecule perturbation associations by differential expression of gene following small molecule perturbation
Measurement: gene expression by L1000 assay

(e)-n-(4-(2-(3-methyl-6-oxocyclohexa-2,4-dien-1-ylidene)hydrazinyl)phenyl)acetamide 21.54 um perturbation at 24 h in HEPG2 (Carcinogenome)

Increased expression (28):
CDPF1, CHN1, DRAP1, SSBP2, TXNRD1, UGDH, ABHD4, STXBP2, HEBP1, MAPKAPK5, HLA-DMA, ABCB6, SLC75A1, MAP7, SATB1, CGRRF1, SCRN1, PCDHB11, SNAP25, ST3GAL5, PPIC, CNPY3, NFATC4, PRR15L, TIAM1,
SQSTM1, GNAI1, RRS1

Decreased expression (23):
PCNA, LDHD, VAT1, PCCB, PKIG, KDM3A, IARS2, ARID5B, CHMP4B, ITFG1, FASTKD5, ZW10, ST6GALNAC2, SNRPB2, USP6NL, ESF1, DDRGK1, ERBB2, CCNB2, TLCD3A, GNAS, CDS2, TXNDC9
